Perturbed factor: TAL1 (DataSet_01_217)
Organism: Homo sapiens
Source: KnockTF
Method: differential expression after knockdown or knockout of a transcription factor or cofactor; direction is not given

Most changed genes, in the source's order (500):
COL6A1 TMEM158 FAM50B TMEM95 H4C5 H3C2 TFPI2 H1-5 ALAS2 RAB23 H3C15 ATP1B3 A2M BHLHE41 CCN3 IL2RB CCDC177 SLC32A1 RASIP1 TLCD3B BTBD3 CDX4 FMO1 HAPLN2 CLPS
H4C4 CACNG1 COL3A1 H2AC13 LOC400643 TGM2 H1-4 H2AC20 IGLL1 H4C2 SIGLEC11 HBE1 LONRF1 SERPIND1 LXN UTF1 H2AC14 HMX3 MIR17HG MT3 SALL3 H2AC12 KIAA1191 LYPLA1 CXCL11
LRRC75A TMEM139 LIPC TAL1 PAGE2 DPPA5 GTF2A1 LOC389033 MYCT1 MAPK8IP2 ANKRD13C ITGA2 H2AC15 ITGAM LOC541471 SMPX PAGE2B CMTM6 CEBPE RDH10 CSF2 ADD2 EPB41L4A ARX GABPB2
PFKP H3C4 CXCL8 BEAN1 ANK1 SERPINI1 H4C13 PSCA IGF2BP1 AQP2 LOC400958 BHLHE40 TAAR5 SLC39A6 JADE3 CHPF P2RY14 ART4 PDE5A HEMGN LRRC26 EOGT AIM2 H4C1 KCNAB1
BBS7 OSGEP HDDC2 SLC30A10 MYCN MYEOV H4C9 HAR1A ZCCHC9 ALPG VAMP3 NMU MAPK4 TTR SRGAP2B THOC3 C4B IFIT1 SPHAR SCGB3A2 EVI2B IL18RAP RPL13AP17 LOC145845 H4C8
RHEBL1 SPAG1 SHFL EGR3 DES FYRD1 SLFN13 CCDC61 USP12 TTBK2 ASB16 IL1RAPL1 SMAD2 RNASE13 PRKG2 MIMS2 FAM177B LUZP6 CA13 C19orf44 DHRS2 FAXDC2 CTSV SOWAHD PITX3
POLI NFATC2IP UBA3 EPB42 GPAT3 ASRGL1 LOC100129726 GALNT10 GYPE GGT6 IQCK OTOF RGL4 GLUL EDEM1 DPYSL3 LPGAT1 SOX8 LINC01433 FST OR11A1 PRLHR SFT2D3 ATF1 CIP2A
H1-3 CDC42EP1 ADAD2 EPC1 IDUA FRRS1 M6PR HMGB3P1 PLAAT3 GPX7 SCARNA9 SPINK4 CLDN10 WNT11 PRAP1 BLVRB TDG SCARNA17 RD3 IL18R1 MICAL2 FAM20B CBX1 TMEM9 PAQR5
TUBB1 TSPAN5 CABP7 ISLR ITGAX PKLR C2CD4C OXER1 YIPF1 RHD UHRF1 SLC18A3 KRTAP10-10 PAPOLA SRP54 CISD3 H2AC17 TBX21 HAMP HEPACAM2 PSMB9 TMEM168 CTNNAL1 ABCC11 RBM27
TRPC7 MED20 SACM1L RGS6 HDAC5 HEY1 H4C3 SPDEF DNAJC6 TMEM82 TDRP IFI16 CD226 COX4I1 CFAP210 HEBP1 CCR7 MS4A6A TMEM131 CCT8L2 CAV1 MAN1C1 LARS1 FLVCR1 TYROBP
SLC30A8 CPOX TAAR1 TINAGL1 CD36 CCL3 RRBP1 CPNE3 SCUBE3 SH3RF1 SLC30A3 EGFL6 RHCE PGBDF FLJ25363 NOSTRIN NMD3 GBP5 CILK1 ZFHX3 CGN SLCO2B1 TNK1 RBMS1 ITGB3
HSD3B7 SAMTOR KCNMB1 NCAPG CREB3L1 CMA1 C5orf22 DUSP6 RUNX1T1 LOC400238 MAP4K3 PAK1IP1 NBPF15 CASTOR1 SYTL4 UGGT1 MAP1LC3B KRTAP4-8 TOX2 GNB5 WDTC1 IQSEC1 CCL5 KLHDC8B C10orf95
TMEM59L SLC35H1 NNMT ADAM7 B3GNT8 USP9X PROZ PCSK1 GSTA5 MYL4 EVI2A CCR4 SEMA3D TXK C5orf15 ADCYAP1 STAT4 GUCY1B1 WASHC5 CLIC6 PRRT1 GPR183 VNN1 NKAIN2 MS4A4A
TRAPPC11 BFSP1 PI3 MKI67 RAD51AP1 AGRN AIRIM DICER1 BRMS1L CD86 GPAT4 SMDT1 OR10J3 TFDP2 FZD6 SLC23A2 PLEKHA7 APPL2 ACAA2 LOC643650 MAG CPNE4 RXRA PDE8B KBTBD8
ZMAT3 CELF1 ZSCAN12P1 DKK1 HEY2 LOC100288615 VPS45 SLA HIC1 LINC00520 PPA2 OPN3 ADRA1D PAPSS1 PLS3 EIF4EBP1 STAMBPL1 MAN2A1 RSPH1 CCL24 LOC338579 ALG11 LDLRAD3 H2AC4 AK7
INO80D NUDT15 ARG2 CTCF GDF11 SLC39A10 INSL3 DHX15 TARP ATP1B1 DHX37 SPTB SHANK3 SHOX2 FLJ32224 KDELR3 MTMR12 VBP1 MPIG6B ZNF267 DUSP4 COX7A2L MYL6 CYP17A1 FAM180B
GPR141 GEM CA3 FOXB1 FGF20 SNORD15A SDC4 CARM1 TRPV5 H2BC7 PLEKHB2 H4C15 H3C7 ARPC3 TNP1 UBE2F HTR5A SYPL1 SYT16 ZNF800 TAF12 RIT1 TRAF5 REXO1 CATSPERG
PLCH1 NDRG4 ZNF627 TNFAIP1 RABL3 TBKBP1 IL23R CRYM CD40 GCNT7 NLRP3 FAM111B DOCK3 SACK1A ABCB6 OR52K2 KRT86 TF RAMAC REREP3 PLAAT5 OXT ATP1A3 ARHGEF3 GPATCH11
LOC284551 IL40 SCARNA7 CHMP7 LHB CASKIN1 PAEP SLC35C1 SGPP1 LOC100129620 SLC7A7 STXBP5 C3AR1 PDE2A RFC3 LYST HIF3A BCL2L10 PCBD1 CX3CR1 MORF4L2 MED12 SNAR-C4 AKR1B1 SYAP1
LRRCC1 SYCN CXCR3 H2AC21 KLF2 ASB10 CIB3 KIRREL2 TNKS2 CD3E CHCHD4 FAM131C KRT81 FERMT2 TOX GOLGA5 PTH2 SPTA1 SPN LCA5 NT5M TMEM64 TAF13 SH2D2A MTURN
